Organism: Homo sapiens
Source: Enrichr library LINCS L1000 Chem Pert
Set type: genes differentially expressed after treatment with a drug or compound
Resource: https://clue.io/

Up-regulated or higher (205):
ABCD3, ACP1, ACTN2, ADAM10, ADCY2, ADCYAP1, ADH5, ADRA2A, ADRA2B, AGGF1, AKR1B1, AKR1C3, ALDH3A1, AMIGO2, ANP32A, ANXA2P2, AP2S1, ARID5A, ASCC1, ASRGL1, ATP11A, ATP11B, ATP2B1, BCKDK, BCL10,
C2CD5, C5, CA4, CAPG, CARMIL1, CASP6, CASP8, CCDC144A, CCL25, CCNE1, CCR9, CD40, CDC40, CDH3, CDHR1, CDK13, CELSR2, CENPS, CEP76, CEP83, CFAP410, CFHR4, CHMP6, CHRD, CHST5,
CLCNKB, CNTN1, COL8A2, COQ8A, CPA4, CPD, CPED1, CRTAP, CRYGC, CSF2RA, CXCL10, CYP2J2, CYP2W1, CZIB, DBH, DCAF10, DDX28, DMPK, DNAH9, DRD2, DTL, DYNC2LI1, EDA, EDA2R, EDDM3A,
EDEM3, EDRF1, ELMO3, ENDOU, ENSA, ENTREP3, EPN2, EPOR, ERC2, ERLIN1, FAM131B, FAM13B, FAM149B1, FBXL12, FBXL5, FBXO9, FERRY3, FGA, FRS3, FSCN1, GABRA3, GADD45A, GDI2, GID8, GNG12,
GRID2, GRIK1, GRSF1, GYG1, GYG2, GYS1, HDAC6, HNF4G, HNRNPH2, HSD17B11, ITCH, ITGB5, JPT2, JUN, KCND3, KIF5C, L1CAM, LOC220594, MAIP1, MAPKAPK5-AS1, MNAT1, MVB12B, NPEPL1, NQO2, OSER1,
PEA15, PHKB, PLCE1, PLOD2, PLP1, PLS1, PLS3, PLSCR2, PLSCR4, PLVAP, PLXDC1, PLXNA1, PLXNB1, PODXL, POLD4, POLR2J, POLR3F, POP5, PPCDC, PPP1R14B, PRB1, PRKAG2, PRX, RBM15B, REEP4,
RFPL2, RFX1, RGS5, RIMS2, RNASEH2A, RPA1, RPA2, RPL18, RPL31, RREB1, SERPINB13, SERPINB3, SIKE1, SIRT3, SLC22A1, SLC22A5, SLC25A13, SLC27A3, SLC29A1, SLC30A10, SLC35E2A, SLC38A6, SLC3A2, SMNDC1, SMYD3,
SNAPC3, SNCA, SOD2, SOX11, SPEN, SPINK2, SPN, SPPL2B, SQLE, SRC, SRGN, SRPK3, SSTR3, TAF1C, TBC1D1, THAP11, TMEM39B, TPM1, TRAPPC3, TRIM13, UBE2C, UBQLN2, UNC93B1, VWA7, WASHC3,
XBP1, ZNF821, ZNF862, ZSCAN5A, ZSWIM1

Down-regulated or lower (39):
- GNA15 (G protein subunit alpha 15)
- CLCC1 (chloride channel CLIC like 1)
- ADRA1A (adrenoceptor alpha 1A)
- FOXG1 (forkhead box G1)
- NTRK2 (neurotrophic receptor tyrosine kinase 2)
- CENPC (centromere protein C)
- EML3 (EMAP like 3)
- CDK16 (cyclin dependent kinase 16)
- VIPAS39 (VPS33B interacting protein, apical-basolateral polarity regulator, spe-39 homolog)
- IFT74 (intraflagellar transport 74)
- EHD1 (EH domain containing 1)
- TUBB6 (tubulin beta 6 class V)
- TGM2 (transglutaminase 2)
- ITGA2 (integrin subunit alpha 2)
- BABAM2 (BRISC and BRCA1 A complex member 2)
- SMC4 (structural maintenance of chromosomes 4)
- ASGR1 (asialoglycoprotein receptor 1)
- MELK (maternal embryonic leucine zipper kinase)
- COL11A2 (collagen type XI alpha 2 chain)
- YWHAH-AS1 (YWHAH antisense RNA 1)
- RABEPK (Rab9 effector protein with kelch motifs)
- CTRB2 (chymotrypsinogen B2)
- CRYZ (crystallin zeta)
- OGDH (oxoglutarate dehydrogenase)
- MRGBP (MRG domain binding protein)
- DNASE1L1 (deoxyribonuclease 1 like 1)
- ECEL1 (endothelin converting enzyme like 1)
- BBS4 (Bardet-Biedl syndrome 4)
- CAPZA2 (capping actin protein of muscle Z-line subunit alpha 2)
- IL16 (interleukin 16)
- GOLPH3 (golgi phosphoprotein 3)
- CEACAM7 (CEA cell adhesion molecule 7)
- LOC644450
- ABHD2 (abhydrolase domain containing 2, acylglycerol lipase)
- AP1M2 (adaptor related protein complex 1 subunit mu 2)
- HFE (homeostatic iron regulator)
- HSPH1 (heat shock protein family H (Hsp110) member 1)
- GALNT10 (polypeptide N-acetylgalactosaminyltransferase 10)
- ASB8 (ankyrin repeat and SOCS box containing 8)

Gene list: CPC002 HA1E 6H-cyclopiazonic acid-10.0
